Set: CPC003 PC3 6H-vincristine sulfate-10.0
Species: Homo sapiens
Database: Enrichr library LINCS L1000 Chem Pert
Set type: genes differentially expressed after treatment with a drug or compound
Resource: https://clue.io/

Up-regulated or higher (38):
- ALDOC (aldolase, fructose-bisphosphate C)
- ANKMY1 (ankyrin repeat and MYND domain containing 1)
- ATRAID (all-trans retinoic acid induced differentiation factor)
- AURKA (aurora kinase A)
- BAHCC1 (BAH domain and coiled-coil containing 1)
- BAP1 (BRCA1 associated deubiquitinase 1)
- BRD4 (bromodomain containing 4)
- CALHM2 (calcium homeostasis modulator family member 2)
- CASP1 (caspase 1)
- CASP10 (caspase 10)
- CD3G (CD3 gamma subunit of T-cell receptor complex)
- CDV3 (CDV3 homolog)
- CHRNG (cholinergic receptor nicotinic gamma subunit)
- CMAS (cytidine monophosphate N-acetylneuraminic acid synthetase)
- COPZ1 (coat protein complex I subunit zeta 1)
- CORO1A (coronin 1A)
- CTDP1 (CTD phosphatase 1)
- CTDSP1 (CTD small phosphatase 1)
- CYLD (CYLD lysine 63 deubiquitinase)
- DCAF7 (DDB1 and CUL4 associated factor 7)
- DICER1 (dicer 1, ribonuclease III)
- DSG2 (desmoglein 2)
- EMC7 (ER membrane protein complex subunit 7)
- FBXO11 (F-box protein 11)
- GP9 (glycoprotein IX platelet)
- GULP1 (GULP PTB domain containing engulfment adaptor 1)
- HDGFL3 (HDGF like 3)
- HLA-DRB6 (major histocompatibility complex, class II, DR beta 6 (pseudogene))
- HLF (HLF transcription factor, PAR bZIP family member)
- HLTF (helicase like transcription factor)
- IGHM (immunoglobulin heavy constant mu)
- KCNK10 (potassium two pore domain channel subfamily K member 10)
- LHX1 (LIM homeobox 1)
- MELK (maternal embryonic leucine zipper kinase)
- MPC2 (mitochondrial pyruvate carrier 2)
- NMT1 (N-myristoyltransferase 1)
- NPY (neuropeptide Y)
- NR3C1 (nuclear receptor subfamily 3 group C member 1)

Down-regulated or lower (28):
EHMT1 HGD NASP ODR4 CEP104 CCL5 MLNR ECPAS KIAA0319L ATRX ADCY1 PROM1 HDGFL3 DBH HNRNPH2 DDX49 ERLIN1 KAZN BCKDHB EI24 TMEM109 ADGRE5 ID3 NRP1 CNOT6
CRIPT IFT81 EAF2
